Organism: Homo sapiens
Source: Enrichr library Sciplex Drug Perturbation Signatures 2025
Set type: genes differentially expressed after treatment with a drug or compound
Resource: https://jaspar.elixir.no/

Up-regulated or higher (500):
XRN2, OPA3, RPL12, EIF1, MAPK14, SHANK2, SCD5, YY1, UBE2O, DDX24, DHX8, NPM1, NF1, POLR1A, UBA52, FBXO42, PRSS23, EIF2S1, PRPF40A, LIN9, RSL24D1, DDX17, SH3RF1, GAPDH, THSD4,
RPL39, RPRD1A, DIP2C, ADNP, MAPK1IP1L, MARCHF7, PRKRIP1, VPS13B, PCSK6, TMEM65, UBE3C, RPS23, ANXA7, TUBA1B, KYNU, FLNA, FRS2, DIAPH2, PREX1, RPS5, PPM1D, APBB2, SMC3, CCDC88C, MBOAT7,
SPNS1, EIF5B, COX5A, DNAJC5, ATXN7L1, FARS2, COP1, ENO1, KMT5B, CAV1, FTL, POLR1B, FAM117B, SQSTM1, VEZT, RPL38, FBXL20, AGO3, PRR14L, BCAR1, DLG1, NXNL2, ANKRD13C, LATS1, GMDS,
SLC7A1, WWP1, MYL6, COG4, ZNF251, SGCG, EIF3I, RTN4, TK1, CD59, TMSB10, KMT2C, BTBD7, THRAP3, NEBL, MBTD1, RPL30, ATXN2, VWA8, BRF1, RANBP9, RPF2, KRT8, HM13, CDC42,
SF3B2, TASOR, KDM3B, MAP7, PLXDC2, AEBP2, GFUS, ARMH3, SNX27, RPS8, CYB5B, NPAS3, SSR4, CTNNBIP1, PSMD8, DLGAP3, REEP5, OCIAD1, AXIN1, POU2F1, TAGLN2, LEMD3, TPM3, CBFA2T3, MICU1,
TBK1, GLB1, PPM1G, HNRNPA1, RNPEP, GRB2, RORA, CCNY, MTHFD1L, MRPS21, TPT1, ST8SIA4, UBE2E2, PUS7, CD151, ANKRD28, COPA, MRPL10, CYRIB, SLC4A7, RALGAPA1, PCBD2, BRCA1, PRKAR1B, CDK8,
ITPK1, PDK3, YWHAE, TRAPPC9, RPL7A, DENND4A, KDM5B, CNOT10, SUMF1, RPS21, RPL19, YWHAB, DDX56, APP, NCAM2, H2AJ, RAB11FIP3, SKIL, MAST4, POTEF, RPS9, TMEM87B, AP1S1, TRIM37, MOSMO,
RPL27A, TLK2, LYPD6B, MSI2, NBPF19, LRRC8B, MACROH2A1, SUPT6H, LRSAM1, BSG, WAPL, PKM, HNRNPC, INTS8, EEF2, EPS8, LIMS1, IP6K1, RPL9, CELF1, RPL8, ARFGEF1, TMTC2, SEC24A, GNB2,
NSUN2, KMT2E, RPS15A, STIP1, RPL18, RERE, FBH1, RALY, WDR33, MZT2A, HIPK1, ZKSCAN1, TNRC18, CHD4, POLE2, QSER1, PARK7, STK25, RBM25, GIT2, VPS51, PACS2, RPS15, TRIM28, PTRH2,
RAB2A, G3BP2, PSMD2, ZFR, NDUFS1, TAOK3, DYRK1A, MTF2, EHBP1, SCFD2, TOP6BL, GSE1, FBXO28, MAP3K3, VPS45, EDC3, GTF2IRD1, VKORC1L1, RANBP17, C2CD5, PACS1, AHNAK, RABEP1, SH3D19, MAP3K5,
PTGES2, SOD1, RPS3A, GPC6, DIP2B, RPL13A, RETREG3, ETF1, PLCB1, LRRFIP1, RPL29, LNPEP, SET, RPLP0, CTTN, CRAMP1, CMIP, PTPRK, PITPNC1, RNF168, NHSL1, NUSAP1, CNPY2, TMOD3, MDGA2,
LDLRAD4, NAPG, ACOT7, RPS16, FKBP4, HELZ, KAZN, GTF2H3, ATP9A, NFAT5, SEPTIN11, PA2G4, RPL4, ARL15, PIGT, RPS11, CYBA, ZNF346, WDFY1, HSPD1, MYO5A, UIMC1, GLO1, FOXJ3, GGA2,
BASP1, ASAP2, AFF1, CALR, NBEAL1, PSMC5, CTNNA1, CA12, APRT, FCHSD2, EPCAM, FUS, N4BP2L2, HNRNPAB, SFI1, MRPS18B, MAPK1, ACTG1, PPP6R3, RLF, MGP, APPBP2, SMIM14, MAU2, TMEM248,
RPLP1, WDR43, FBXW4, PTP4A2, MARK4, RABL6, ZNF83, TET3, NDUFV1, LARP4B, RBM33, IL10RB, ARF1, ANKIB1, FNDC3B, RPL37A, FBXW11, PCNX2, MCMBP, EML4, TUBD1, RPLP2, PKN2, UBA1, GRHL2,
SFMBT2, RREB1, SFXN1, ATP6V0D1, KRT19, CDC42SE2, CPA6, ERC2, RPS17, KIF21A, TSC22D2, AKAP8, EEF1A2, RSL1D1, HAT1, PPP6R2, RNF223, RPL18A, RPS2, ATXN1, CTSD, FIS1, PIEZO1, MGME1, MORC2,
CDC42SE1, TXN2, COX6C, SLC30A6, NAA50, ANKRD27, KRT18, MYADM, ZBTB11, CCND1, TJP2, CCT3, RABGAP1L, CDK6, MKI67, IGFBP5, MAN1A2, YWHAZ, FBXO11, PRPF4, NKAIN1, GULP1, DSTN, SRFBP1, FAU,
TRIM24, HIVEP3, RPL11, MLLT3, DARS1, TNKS, ENOPH1, NUDT3, DLGAP4, RPSA, TJP3, MMP16, AP1M2, MGAT5, RITA1, ST3GAL1, PLIN3, TASOR2, RPL23A, PLEC, UBE2D2, FOXO3, TFF1, RNF115, TPI1,
PPP4C, IWS1, TOP1, IRS1, EZH2, RANBP2, TCF25, VMP1, KIF11, NR4A1, DAPK3, RPL27, RPS19, H2BC8, RPL32, NDUFA13, XBP1, VIRMA, SEPTIN9, USP8, SIPA1L3, LRPPRC, TPD52, PSMA3, PAPSS2,
WASHC5, AGAP1, SLC35F5, DGKH, SLC25A36, ZC3H13, SPIDR, TNPO1, SUGP2, NDUFB7, INPP4B, DENND6A, RNASE1, SENP1, RPS3, ABCC3, HNRNPUL1, VPS72, SLC9A7, RACK1, ERP29, NRAS, ARL6IP1, ATP5F1D, LOC112694756,
SDHB, TUBB, OSBPL10, PTPRN2, M6PR, COXFA4, APLP2, UBL4A, FUT8, VCL, PSMD4, PTPN2, GSTO2, PDCD6IP, DHX32, EDA, ATF5, RPN2, CLTC, GLG1, LASP1, CAPNS1, TMPO, SLC27A4, SDK1

Down-regulated or lower (498):
OXSR1, SKA2, LDLR, UNC45A, AKAP10, ZNF292, PDXK, KSR1, RCC1, WARS1, TRIP12, NSMCE2, TAF7, ZNF652, SLC19A1, CCSER1, SETD1B, PRICKLE2, MAML3, LRBA, TMED8, SLC1A5, LTN1, NSD3, SRGAP1,
MTDH, SPTSSB, TXNRD1, EEIG2, BAZ2B, PUM1, IFI6, BRWD1, FAF1, WIPF1, CHD7, SUPT16H, BTRC, MXI1, LCOR, EIF3E, GEMIN5, TBC1D9, DCDC2, RANGAP1, TAPBP, MON2, PDE7A, CSRP1, SPATA7,
NPNT, THEM6, SETX, ATP2C1, USO1, TOM1L2, LANCL2, TRIM14, RSF1, TMX4, PCMT1, SLC39A6, BCR, PHF14, CLCN3, LPGAT1, HSH2D, ABCA3, CUL3, TRPS1, ANKRD11, OSBPL9, PATJ, ATXN7, NEDD9,
HSP90AA1, TMEM184B, RNF216, PTK2, ADAM15, ATRX, NCK2, VPS35, MCM3AP, MACC1, TMBIM6, IGSF3, CD9, CREBBP, SCRN1, STX12, SLC39A11, LRP1B, GPR137, KANTR, ZNF217, ARID5B, PRMT7, H1-10, HNRNPA2B1,
ZNF429, NCKAP1, DENR, HUWE1, RBM39, MACF1, LARP1B, ZNF431, MAGED2, FHIP1A, SP3, SLC44A2, UBL3, BMPR2, GLRX3, STAT1, VSIG10, ZMYM2, ZBTB4, GREB1, JAK1, SOS1, CD24, EPRS1, SFXN2,
CAPZA1, COG8, BICDL1, CDC27, COX6A1, MAP3K1, CAMSAP2, CTNND2, NAA25, SLC52A2, LIMA1, POM121C, SCD, AGR2, COX8A, SCARB2, ANKLE2, AKAP9, BCL9L, ZNF106, MACROD2, RALGPS2, PKP4, SLC38A2, EXOC6B,
TIAM1, SNX14, SMYD3, SEPHS2, PPP2R3A, CACNA1C, ABCA12, YEATS2, ELOF1, DAAM1, PPA2, ADCY9, LLGL2, TGFBRAP1, ZNF519, RBM15, ZRANB3, SYNE2, MAP4, SIK3, UBC, TMPRSS4, SFPQ, HECTD1, VPS13C,
PTPRG, IGF1R, BCAR3, PABPC1, CACNA1D, SULF2, CELSR1, HELZ2, SLF2, KIAA1549, PARD6B, DNM2, MAP4K3, SF3B1, SERGEF, PROSER2, RAB28, RAD51B, GAB2, ARMC9, PPDPF, ELP2, DDAH1, ASPM, UBR2,
AHCYL2, CDH18, SEC11A, VAV3, RPRD2, TPD52L1, ARID1B, DNASE1L1, SEMA3C, STARD10, SPOPL, FBXL17, ZNF638, CLCN7, UACA, RNF149, JMY, MCCC2, SPATS2L, STUB1, PBX3, VGLL4, UBE3D, CTNNA3, ATP1B3,
NCOR1, LARGE1, CAMK2G, CHRNA5, CABIN1, ATMIN, CCDC12, KANSL1L, JAK2, CD47, FAM217B, AURKA, CDYL, ANKRD17, DSTYK, LGALS3BP, NPC2, WDFY2, ITGB4, GNGT1, S100A10, RALGAPA2, SIPA1L1, SLC9A2, TPBG,
ERC1, PPP1R12A, TMED4, SNX13, PPP1R13B, RAB3IP, GLCCI1, SPTAN1, RUFY2, NFX1, APTX, TRIP11, TMEM132A, BCAS1, KIF5B, PALLD, CEMIP2, MB21D2, BRD4, HSPB1, PRR11, GRID1, NRCAM, STAT2, MDM2,
EFHC1, DYNC1H1, DNAAF5, SYMPK, GPRC5A, DOCK1, ELAPOR1, IQSEC1, FHIT, ZYG11B, CS, TACSTD2, BRD2, S100A14, SNX24, SYCP2, POLR2A, PRDM2, ATXN7L3B, BCAS3, MBD5, SLAIN2, EEA1, SETD5, ICE1,
SERPINH1, TMEM64, HDGFL3, SLC6A14, ENSA, SLC7A5, LRIF1, PPP1R12B, HP1BP3, BRI3BP, BMP7, CLIC1, MECOM, MBD4, TANC2, HIF1A, GDNF, STX4, TCTN3, NCOA2, NT5C2, EIF2AK2, TMEM150C, PKIB, KIAA0513,
NOTCH2, ELF2, CALCR, ADAR, EPB41, NCKAP5, RPL35A, NRP1, PPP4R3B, OGA, ACER2, TOP2B, GTF3C1, CD2AP, LYPLA1, THRB, KIF1B, DOCK5, RNASEK, ALCAM, KIFBP, DSPP, DIDO1, ZCCHC7, RAI1,
KCTD3, SPIRE1, AMZ1, CD58, BRIP1, RNF19A, DNAJC7, C1QTNF6, ARSG, PARP14, MYO1E, SPATS2, TPR, CLSTN1, DHCR7, TBL1X, ATP1A4, ZFHX3, SERPINA3, MIA3, ADGRV1, ADIPOR2, PSMD6, RIGI, ERMP1,
NDUFS5, BIRC6, SNX29, KDM2B, ITM2B, ANKRD26, CERCAM, SERP1, NALF1, DNAJB6, AK1, GPHN, EVL, STAU2, PFN1, CENPE, CLDN3, BPTF, FER, ANAPC1, LUC7L, BMPR1B, RPS6KB1, SMARCA5, CCDC170,
SREK1, PRPF6, ACAP2, FOCAD, SMAD5, DNAH14, CENPB, IGFBP4, ITPRID2, SEC31A, SENP7, CEP152, AP1G1, SLC38A1, HERC1, OS9, PRKCI, CSDE1, NRIP1, ASCC3, MIPOL1, PTGES3, SPTBN1, ABHD2, SLC35E1,
PRDM4, RASAL2, NDUFAF6, RBM47, WSB1, TLN1, CELSR2, ARID2, ARID1A, PSMD7, ERICH1, MYH9, PPP4R1, RNF121, NIPBL, AKR7A2, POLDIP3, NMRAL1, GANAB, PHC3, ABCC5, REV3L, CLIP1, CHURC1, FOXP1,
PIK3CB, ZNRF3, SYTL2, THADA, ATIC, YBX1, ATP2A2, EIF4G3, ZFYVE16, STX8, UBE4A, KLHDC3, STARD13, HECTD4, ADAM10, MED14, KIF20B, ZNF407, AREG, ATRAID, KRT80, JARID2, SLC25A25, OSBPL8, TXNIP,
BMPR1A, KNL1, DCAF10, ADCY1, ACO2, TMEM135, TRIM56, VAPB, PNISR, PTMS, PLPP1, ADGRG6, BCAS4, SLC24A3, TJP1, H2BC5, BLVRB, ANO10, TUT7, SSBP3, SCUBE2, ATF6, DAZAP2

Set: MCF7 EED226 100NM 24H
